Rt qpcr analysis sequences primers, PMC6586626 (Table1)
Homo sapiens, Enrichr library Table Mining of CRISPR Studies

Study: PMC6586626
Set type: hits from tables of published CRISPR screens

Genes (17):
- MYC (MYC proto-oncogene, bHLH transcription factor)
- PSPH (phosphoserine phosphatase)
- HIF1A (hypoxia inducible factor 1 subunit alpha)
- PFKL (phosphofructokinase, liver type)
- PHGDH (phosphoglycerate dehydrogenase)
- PKM (pyruvate kinase M1/2)
- PSAT1 (phosphoserine aminotransferase 1)
- NRF2
- MTHFD1 (methylenetetrahydrofolate dehydrogenase, cyclohydrolase and formyltetrahydrofolate synthetase 1)
- LDHA (lactate dehydrogenase A)
- SLC2A1 (solute carrier family 2 member 1)
- SHMT1 (serine hydroxymethyltransferase 1)
- SHMT2 (serine hydroxymethyltransferase 2)
- MTHFD2 (methylenetetrahydrofolate dehydrogenase (NADP+ dependent) 2, methenyltetrahydrofolate cyclohydrolase)
- GAPDH (glyceraldehyde-3-phosphate dehydrogenase)
- ATF4 (activating transcription factor 4)
- HK2 (hexokinase 2)
